Set: progesterone 5994 mouse GSE6440 sample 3686
Species: Mus musculus
Database: Enrichr library Drug Perturbations from GEO
Study: GSE6440
Set type: genes differentially expressed after treatment with a drug or compound
Resource: http://www.ncbi.nlm.nih.gov/geo/

Up-regulated or higher (286):
Odc1, Slc35b1, Cyp11a1, Hk2, Kpna1, Atf4, Nifk, Entr1, Frmd6, Chrd, Stim1, Tubb2a, Ndufaf4, 5730408K05Rik, Tnfrsf21, Noct, Nolc1, Stx18, Ihh, Pknox1, 2310061I04Rik, Phlda3, Acta1, Golga5, Mat2a,
Irak1, Nr4a1, Gars1, Ppl, Fkbp5, Hnrnph1, Ddx21, Nhp2, Timm8a1, Srsf3, C030018P15Rik, Tanc1, Areg, Il15ra, Isg20, Slc39a6, Zfp281, Nfil3, Kif5b, Hopx, Tiparp, Npl, Plscr1, Mars1, Pdzk1ip1,
Abce1, Mgat2, Ankrd13c, Dusp1, Rtn1, Ftsj3, Arxes2, Id1, Srsf2, Ggta1, Il13ra2, Ipo7, Vma22, Hoxa9, Fst, Gspt1, Slain1, Pno1, Mcoln2, Naa15, Slc33a1, Dnajc3, Pkdcc, Lrrc59, Cdh11,
Psip1, Thop1, Iars1, Acot7, Dpep1, Vegfa, Cyp26a1, Ran, Stip1, Cldn3, Hoxa11os, Actl6a, Pprc1, Rrs1, Hccs, Prkar2a, Wnt11, Tial1, Plpp3, Bop1, Hdc, Fos, Ctla2a, Syn2, Chuk,
Ptk2b, Lmo7, Tubb3, Atp1b1, Gli1, Farsa, Tmem68, Dbt, Mak16, Ranbp1, Acvr1b, Nop58, Slco3a1, Xpnpep1, Hif1a, 2610042L04Rik, AI503316, Tubb6, Polr1e, Gtpbp4, Cdk2ap1, Pdia6, Ltv1, Myd88, Pex11a,
Eif4a1, Ppan, Manf, D9Ertd306e, Pla2g10, Pth1r, P4ha1, Hsph1, Slc27a2, Sec23b, Igf1, Sgk1, Fzd1, Snai1, Mthfd2, Mettl1, Rrp1b, Adamts1, Usp2, Hspa1a, Zbtb35, Psme3, Dnajb11, Mt1, Tent5c,
Gramd2b, Kras, Nup93, Epb41, Aars1, Bcar1, Calca, Tbcb, Papola, Fbl, Hsp90b1, Rhob, Wdr43, Myc, Fpgs, Dhcr24, Hoxa11, C78893, Nmb, Acod1, Utp4, Farsb, Mela, Fkbp11, Wdr75,
Ccng1, Fam98a, Wdr74, Slc20a1, Sf3b3, Lrp2, Tcerg1, Rdx, Wdr77, Rrp12, Prelid3b, Amd2, Prpf4b, Slc2a3, Bmp2k, Aldh1a2, Hspa5, Mt2, Plet1, Nudt19, Chordc1, Ggct, Adm, Olfm1, Galm,
Nde1, Ppa1, Tsr1, Selenos, Zbtb16, Kpna2, Fzd6, Adarb1, Lcn2, Mrto4, Pfkfb3, Mdn1, Ank, Cdo1, Akirin1, Ripor2, Dus1l, Lgalsl, Ubap2, Mme, Surf2, Srm, Bms1, Nos3, 2600001M11Rik,
Nxf1, Cad, Mphosph10, Errfi1, LOC67527, Nop2, Srrt, AA409749, Hnrnpll, Pelo, Gm2897, Atp1a1, Pgm1, Cycs, Rem1, Galnt10, Zdhhc3, Tars1, Hspa1b, Pus1, Etnk1, Rock2, Mlec, Gnl3, Tmem9b,
Ckmt1, Eprs1, Kpna3, Nucb2, Cse1l, Ncbp1, Creld2, Hoxa10, Mrpl12, Shmt1, Tgfbr3, Slc25a48, Synpo, Caprin2, Rpf2, Clcn5, Padi2, Bcat1, Alpl, Gstm2, G6pdx, Bysl, Ctps1, Ptgs1, Ptp4a3,
Oaz3, Gcnt2, Rcc1, Slc2a1, Cdr2, Stx12, Gata2, Pim3, Adh5, P4ha2, Per2

Down-regulated or lower (314):
2310010J17Rik Abca1 Abca4 Abcb1a Adgrg1 Adi1 Adipoq Adra2c Adrb2 Akr1c13 Aldh1a3 Aldoc Alox15 Angptl2 Apoc1 Arhgef3 Arl4c Bnc1 Atp6ap2 AU020206 AU021092 AW112010 Baiap2l1 BC094435 Blnk
Bnip3l Btg1 C1rb C3 C77027 Ca2 Ca3 Calb1 Capg Casp1 Casp2 Casp4 Casp6 Cbr1 Ccl21a Ccn2 Cd1d1 Cd24a Cd55 Cd55b Cd59a Cd83 Cdh16 Cdk1 Cdkn1c
Ces2g Cfd Cfh Chchd10 Chek2 Chpt1 Cidea Cirbp Cks2 Clca1 Cldn5 Clec3b Cln6 Cpq Cpxm1 Crebrf Crip2 Cryz Ctnnal1 Cxcr4 Cyb5r3 Cyfip1 Cyp2a5 Cyp4a10 Cyp4v3
Cytip Dapk2 Dbndd2 Dbp Dcaf8 Ddit4 Decr1 Dhrs7 Dkk2 Dlx6 Dpp4 Dpt Efhd1 Efna1 Efnb2 Elf3 Elovl6 Emp1 Epb41l4a Epb41l4aos Epcam Ephx1 Ermp1 Eya2 Ezh1
F3 Fam107b Fam3d Fcgrt Fdft1 Foxa2 Fxyd3 Gab1 Gabarapl1 Gadd45a Gbp2 Gbp3 Gbp7 Gdpd3 Gem Ghr Gjb2 Gpm6b Gpr37 Gsta3 Gsta4 Gsto1 Gstt1 Gstt2 H1f2
H2-T11-ps H2-T22 H2az2 H2bc1 H2bc4 Has2 Haus4 Hhex Hmga2 Hmgb2 Hmgn2-ps1 Hp Hpgd Hsd17b11 Htra3 Id4 Idh1 Ifi203 Ifi27l2a Ifih1 Ifit1 Ifit2 Ifit3 Ifnar2 Ift70b
Igfbp3 Ighg Ighg2b IghmAC38.205.12 Ighv1-54 Igk-V1 Igkv1-117 Igkv4-58 Igkv4-59 Igkv4-68 Igkv4-70 Igkv4-71 Igkv4-74 Igkv4-91 Igkv6-15 Immp1l Irf9 Irs2 Itgb4 Jchain Kcnk2 Klhl24 Lama3 Lamb3 LOC100504882
LOC100505002 LOC544903 LOC634594 Lox Lpl Ltbp1 Ltf Lum Lxn Maf1 Mapk3 Marcks Mast3 Mdfic Med24 Met Mgst1 Mmp11 Mok Msln Muc1 Mxd4 Mxi1 Mycl Nmi
Myo1d Nfe2l3 Nfib Npc1 Npnt Nr1d2 Tec Nrep Nsa2 Nsg2 Nupr1 Osbpl5 Mia Ovgp1 Paip2 Pam Pax8 Pcbd1 Pdk1 Pdk4 Pdpn Perp Pkp4 Pla2g4a Pla2g7
Plat Plcg2 Pnrc1 Pon1 Pon2 Prr15 Prss23 Psmb9 Psmd10 Ptdss2 Ptger2 Ptgr1 Ptpn22 Ptprf Pygb Rab17 Rab25 Rab3d Rad51b Rbm3 Rhpn2 Rin2 Robo1 Rpl36a Rspo1
Rsrp1 Rtn2 S100a11 Saa3 Scnm1 Scx Sdc4 Sdcbp Sema3e Septin10 Serf1 Sh3d19 Sh3yl1 Siae Sirt3 Slc15a2 Slc1a1 Slc26a2 Slc27a1 Slc6a6 Slfn2 Smagp Smpdl3a Sord Sp100
Spata13 Sprr2f Sqstm1 Srgap2 St3gal6 St6gal1 St6galnac5 Stmp1 Supt4b Tacstd2 Me1 Tgfbi Tgif1 Tgtp1 Thrsp Thy1 Tmem106c Tmem123 Tmem176a Tmprss2 Tnfrsf19 Tprg1l Trim25 Tspan12 Tspan8
Ttc3 Twsg1 Upk3b Uqcc3 Use1 Vamp8 Vegfc Wdr45 Wls Xpc Ypel3 Zfp688 Zfp97 Zkscan14
